Gene set: SA-243929
Species: Homo sapiens
Database: Enrichr library LINCS L1000 Chem Pert Consensus Sigs
Set type: genes differentially expressed after treatment with a drug or compound
Resource: https://maayanlab.cloud/sigcom-lincs/#/Download

Up-regulated or higher (247):
CHN1, DHFR, HS3ST1, MCOLN1, TMEM100, CHERP, TOR1AIP1, NPY1R, PPFIA1, QDPR, POLR2K, MYO1B, TMEM230, REG1A, FXYD5, KRT10, TNFAIP1, HGF, NRN1, ADAMTS1, GINS2, TP53BP2, FADD, PHF10, PLSCR3,
SRM, MERTK, MT1F, MT1HL1, CALR, CHL1, MCM5, RIN2, AP1S1, RFC2, TRIM32, BICD2, GATM, PGGHG, CASP2, IRX5, TXNDC9, TNC, ST6GAL1, ADAM19, ETNPPL, PCGF3, RIPOR2, SPRR2B, CD59,
CCND2, GCA, GNMT, ABHD17A, CCNF, CYP2A6, TACC3, EDNRB, CXCL14, SLC75A1, SERPINB2, EMP1, GRPEL1, CD320, PIPOX, MRPS12, CDC25B, SLC43A3, AMACR, CBFB, BCAT1, ARHGEF6, TRIM22, COMMD8, TARDBP,
PAEP, BST2, WDR37, CYFIP1, MPHOSPH6, CDK5R1, ITGAV, AFM, PID1, TPST2, NAT1, TCL1A, ZEB2, ABCA8, BCHE, ADGRA3, DDRGK1, CDH2, FBXO28, HAL, QKI, ALDH1A3, NAT2, SEMA5A, FAR2,
BIK, CDKN2A, TBC1D2B, TBC1D4, STUB1, LEFTY1, PDE3B, TMEM33, LSM5, STK38L, GALNT2, SUCLG2, EHD4, PLK1, S100A7, SLC20A1, HOXA5, PLS3, NPR1, GAB2, TLR4, PIK3R4, GLUL, MAFB, KCTD5,
RNF4, UBE2C, MMD, MFN1, MAEA, CHCHD7, HSPA2, AAMDC, IGFBP2, TDO2, CELF2, PXMP2, MKNK1, SDC3, SAMSN1, TPX2, AURKB, COL6A1, PXDN, MT1E, PI3, PLAT, C4BPA, LPL, MT1G,
MT1H, GGCT, CLNS1A, TFPI2, HPR, SLC38A4, GAS1, CHST7, ASPH, GIMAP5, ALG8, PURA, PIK3CD, IL7R, MT2A, S1PR1, JADE2, FEZ1, AP1S2, ARHGEF40, ANXA5, CTSC, CD99, NUDT9, BCS1L,
FAM3C, CSRP1, HLA-B, SLBP, CD53, CX3CR1, SLCO2B1, MT1X, SST, C6, EGR3, STAB1, IFI16, SORL1, SYBU, TFDP1, F3, FMO3, SCP2, MAP2K1, DHRS2, EXOSC10, KLHL21, TIMP4, VPS72,
ZNF22, CASP1, OXTR, SNRPE, REG3A, WT1, TSPO, FUCA1, RAB5C, C1QBP, PABPC4, ATP5F1D, PIGG, S100A11, KLRG1, GOLGA8A, MPDZ, ASAH1, PDS5A, ZNF706, GNG11, HLA-DQA1, FKBP5, UBE2E3, SLC25A15,
ELAVL1, CXCL13, TUBB2A, COMT, MAP4K1, NSG1, TGFBR3, FOXO1, CNR1, S100A2, SRSF1, SLC39A6, HPGD, ANKS1A, PHLDA1, ATP5ME, GZMB, RBP1, BPHL, FABP5, ZBTB16, SLC22A1

Down-regulated or lower (243):
ABCA5, ADM, AGR2, AKAP1, AKR1C1, AKR1C2, AKR1C3, ALDH1A1, ALDH1A2, ALDH3A1, AMDHD2, ANO10, AOC1, AP1M2, APLP2, APOA2, ARNT2, ATP2B1, BASP1, BCAP31, BCL2A1, BCL2L1, BIRC3, BLVRB, BMP4,
BPI, CAP2, CASP10, CCN2, CD1A, CD1E, CD38, CD40, CD83, CDC42EP3, CDH1, CDKN1A, CDS1, CEACAM6, CETN2, CHMP4A, CILP, CKAP4, CLDN3, CLEC2B, CLIC3, COL2A1, COL4A3, COXFA4L2, CRIP1,
CRISP3, CTSH, CTSK, CXCL3, CYP1B1, DDIT3, DDIT4, DENND1B, DES, DHX40, DIXDC1, DKK1, DKK2, DLK1, DNAJB1, DNAJB2, DNAJB6, DNTTIP2, DUSP5, EDNRA, EIF2AK1, EMC3, EMX2, EPCAM, EPHA3,
ERBB2, EXPH5, FBLN1, FBLN2, FGFR3, FGG, FGL2, FMO1, FOLR1, FRZB, FTH1, FZD1, FZD10, G0S2, G6PD, GALC, GALNT12, GCH1, GCNT3, GDF15, GJA1, GPC3, GPRC5A, GPX2, GSK3B,
GSTA1, GSTP1, GULP1, HBD, HK2, HMOX1, HOPX, HSPB8, ICAM1, ICAM4, IFRD1, IFT57, IGF2BP3, IL6, INAVA, IRF1, ISG20, ITGA6, ITGB4, JAM3, JUNB, KIF3A, KLF5, KRT7, KYNU,
LGALS2, LRP2, LTF, LY6E, MAGEB2, MAGED2, MALL, MAP7, MDK, MECOM, MED13, MGP, MID1, MLLT3, MSMB, MUC5B, MX1, NBEA, NEDD9, NEFH, NFATC3, NHERF1, NPR3, NQO1, NRCAM,
NSDHL, NUPR1, OLFM4, OPHN1, OSBPL10, OSR2, P3H2, PCLO, PCSK1N, PEG10, PEG3, PELI1, PHACTR2, PKP4, PLCB1, PLK2, PLPP3, PPFIBP2, PPP1R15A, PRG2, PROM1, PRSS8, PTP4A1, RAB40B, RCAN2,
REEP1, RETREG1, RGCC, RHOF, RNF19B, RRAGC, RTN1, S100P, SAT1, SCD5, SCGB1D2, SCGB2A1, SDC1, SERPINA1, SETD5, SFRP4, SIK1, SLC16A6, SLC2A3, SLC38A1, SLC3A2, SLC47A1, SLC6A8, SMURF2, SORBS2,
SPAG1, SPARCL1, SPINT2, SPOCK1, STC2, STN1, STOM, STX1A, TACSTD2, TALDO1, TAOK3, TBC1D31, TCEA2, TENT5C, TESC, TFDP2, TGM2, TLK2, TMC5, TMCC1, TNNC1, TNNI2, TPPP3, TPSAB1, TPSB2,
TRIM2, TRIM8, TSC22D1, TTN, TUBD1, TXNRD1, UBE2J1, USP18, VAMP8, VEGFA, VIM, VWF, WIF1, ZEB1, ZFPM2, ZNF331, ZNF423, ZNF586
